MEIS3
Homo sapiens, Harmonizome dataset CM4AI KOLF21J CRISPRi Gene Perturbation Atlas

Meis homeobox 3.  (NCBI Entrez Gene Database, 56917)

Set type: gene perturbation
Association: gene-gene perturbation associations by differential expression of gene A following perturbation of gene B
Measurement: gene expression by RNA-seq

Increased expression (208):
ICAM2 RFPL3 LYZL6 LIM2 UCN2 FOLR3 FETUB OR2J3 PCDHGB3 CAPNS2 TXNDC2 PI16 UCN DNAJC5B SOX1 SLFN11 LAPTM5 SIX6 POSTN TPSD1 C3orf22 OR6B1 ANXA2R FAM81B PRSS22
PRR29 MAS1 SPACA3 CRYAA RNF133 IL2RA BFSP2 MMP20 WNT8B TTLL8 SCPPPQ1 TMEM71 OR1L6 SRPX2 WEE2 SLC22A10 OR2T8 SPEM1 GPX5 ROPN1L EIF2S3B STING1 TMEM271 GUCY1A1 GK3
ELOA2 DUSP29 NFILZ GARIN4 TEX13D OR52P1 PRR20G SPEGNB SRGN CYP4F8 ZNF705D SLC22A11 KBTBD13 HDC PCDHA2 KLHL33 CLDN9 CLEC3A IL6 PRR18 MS4A13 C9 PTH FGFBP2 TMEM119
MS4A3 GATA6 ABCA8 LY6S RAD9B CYP26B1 PCDHGA2 CDHR5 GLOD5 S100Z UBQLNL NPHS2 CTAGE15 ZNF541 ERICH4 CNTF MR1 ZNF132 MYF5 LRRC46 GAL3ST2 TIPE2 P2RX2 KLK15 GOLGA8J
NPY2R MEPE POU4F1 NKX6-3 TRIM7 CD27 ZIM2 B4GALNT2 DMRT2 AICDA CTXN3 C8G GPR61 ZFP92 FBXO47 PCDHGB5 CABP7 PADI6 CSF3R WDFY4 MMP12 SLITRK1 CHAT CETP GALNT15
CIB4 NNMT TEX35 BPIFC MAGEA12 ALLC SLCO1C1 PRSS57 OR3A1 IFNK SCGB1A1 DYTN XAF1 NLGN4X OTUD7B TMPRSS2 CADM3 GOLGA3 NLRP12 KHDC4 PCDH7 C10orf90 AZGP1 LCN12 VSTM2A
DUSP8 KDM7A ZNF789 PRPS2 CREB3L4 RCL1 CBR4 WFDC2 ARHGAP4 KANSL3 RABGEF1 CALN1 MCTS1 HDX RNF157 ZNF681 COX14 SEPTIN1 FAM110A CHRNA6 SNRNP35 AGO1 SLC1A3 CHRND HRH4
CAND2 UBE2E3 NAMPT GPR179 RNMT LMO3 XTBD1 NEK8 PPP2R5A MSRA H2AC4 PXDN UNC13B SDCCAG8 USP47 HK1 WDR7 PCSK7 CDNF PTPRD INO80C NLRP2 DDX51 GPX4 FAM24B
TSSK6 ICA1 ZNF805 WDR6 MAP4K3 ZNF580 RNASEH1 PREX2

Decreased expression (111):
- ART1 (ADP-ribosyltransferase 1)
- GJB1 (gap junction protein beta 1)
- SLC22A13 (solute carrier family 22 member 13)
- C22orf42 (chromosome 22 open reading frame 42)
- SWI5 (SWI5 homologous recombination repair protein)
- SERINC4 (serine incorporator 4)
- FSD2 (fibronectin type III and SPRY domain containing 2)
- OLFML1 (olfactomedin like 1)
- C1orf141 (chromosome 1 open reading frame 141)
- LCN10 (lipocalin 10)
- GALR3 (galanin receptor 3)
- FGF7 (fibroblast growth factor 7)
- SNAI2 (snail family transcriptional repressor 2)
- TGM6 (transglutaminase 6)
- APOD (apolipoprotein D)
- KRT15 (keratin 15)
- WAS (WASP actin nucleation promoting factor)
- APLN (apelin)
- ECEL1 (endothelin converting enzyme like 1)
- ITGB3 (integrin subunit beta 3)
- OR52N2 (olfactory receptor family 52 subfamily N member 2)
- CHCT1 (CHD1 helical C-terminal domain containing 1)
- GJC2 (gap junction protein gamma 2)
- KRT86 (keratin 86)
- ORM2 (orosomucoid 2)
- CMKLR1 (chemerin chemokine-like receptor 1)
- TMEM150B (transmembrane protein 150B)
- PFN4 (profilin family member 4)
- FLRT3 (fibronectin leucine rich transmembrane protein 3)
- SEL1L2 (SEL1L2 adaptor subunit of SYVN1 ubiquitin ligase)
- ENTHD1 (ENTH domain containing 1)
- TDRD10 (tudor domain containing 10)
- SLC35G5 (solute carrier family 35 member G5)
- RBM24 (RNA binding motif protein 24)
- PCP4L1 (Purkinje cell protein 4 like 1)
- RIPK4 (receptor interacting serine/threonine kinase 4)
- TTN (titin)
- TAFA4 (TAFA chemokine like family member 4)
- COX17 (cytochrome c oxidase copper chaperone COX17)
- DRP2 (dystrophin related protein 2)
- RIBC1 (RIB43A domain with coiled-coils 1)
- CYB561D1 (cytochrome b561 family member D1)
- ITGBL1 (integrin subunit beta like 1)
- SLITRK3 (SLIT and NTRK like family member 3)
- BTNL9 (butyrophilin like 9)
- CSMD3 (CUB and Sushi multiple domains 3)
- CIITA (class II major histocompatibility complex transactivator)
- H3C14 (H3 clustered histone 14)
- SCNN1D (sodium channel epithelial 1 subunit delta)
- SERPINE3 (serpin family E member 3)
- SIRT3 (sirtuin 3)
- EIF4EBP2 (eukaryotic translation initiation factor 4E binding protein 2)
- MAPKAPK2 (MAPK activated protein kinase 2)
- RASGEF1A (RasGEF domain family member 1A)
- OGA (O-GlcNAcase)
- SHC2 (SHC adaptor protein 2)
- LOC124904942 (uncharacterized LOC124904942)
- SAMHD1 (SAM and HD domain containing deoxynucleoside triphosphate triphosphohydrolase 1)
- FRS3 (fibroblast growth factor receptor substrate 3)
- TUFM (Tu translation elongation factor, mitochondrial)
- ATF1 (activating transcription factor 1)
- ASTN1 (astrotactin 1)
- TFR2 (transferrin receptor 2)
- TIMP4 (TIMP metallopeptidase inhibitor 4)
- DNAL1 (dynein axonemal light chain 1)
- NUCKS1 (nuclear casein kinase and cyclin dependent kinase substrate 1)
- FPGS (folylpolyglutamate synthase)
- ACKR3 (atypical chemokine receptor 3)
- CARMIL3 (capping protein regulator and myosin 1 linker 3)
- ACAP2 (ArfGAP with coiled-coil, ankyrin repeat and PH domains 2)
- ZNF823 (zinc finger protein 823)
- ALKBH5 (alkB homolog 5, RNA demethylase)
- PTPDC1 (protein tyrosine phosphatase domain containing 1)
- RGPD6 (RANBP2 like and GRIP domain containing 6)
- TMEM184A (transmembrane protein 184A)
- GLRB (glycine receptor beta)
- CAMK1D (calcium/calmodulin dependent protein kinase ID)
- ZNF682 (zinc finger protein 682)
- RNASEH2A (ribonuclease H2 subunit A)
- PKP3 (plakophilin 3)
- LMNTD1 (lamin tail domain containing 1)
- CYS1 (cystin 1)
- DEFB131B (defensin beta 131B)
- CHRNB2 (cholinergic receptor nicotinic beta 2 subunit)
- CST6 (cystatin E/M)
- ZNF671 (zinc finger protein 671)
- PWWP3B (PWWP domain containing 3B)
- RGS2 (regulator of G protein signaling 2)
- EIF3E (eukaryotic translation initiation factor 3 subunit E)
- IL2RB (interleukin 2 receptor subunit beta)
- NKX3-1 (NK3 homeobox 1)
- TROAP (trophinin associated protein)
- CR1L (complement C3b/C4b receptor 1 like)
- CENPV (centromere protein V)
- TBC1D20 (TBC1 domain family member 20)
- HK2 (hexokinase 2)
- CD163L1 (CD163 molecule like 1)
- SEC31B (SEC31 homolog B, COPII component)
- CTF1 (cardiotrophin 1)
- ZBTB44 (zinc finger and BTB domain containing 44)
- MAFG (MAF bZIP transcription factor G)
- UNKL (unk like zinc finger)
- ZNF546 (zinc finger protein 546)
- PPP1R10 (protein phosphatase 1 regulatory subunit 10)
- PTMA (prothymosin alpha)
- MPDU1 (mannose-P-dolichol utilization defect 1)
- SYP (synaptophysin)
- PLD2 (phospholipase D2)
- DPP7 (dipeptidyl peptidase 7)
- NTRK3 (neurotrophic receptor tyrosine kinase 3)
- CER1 (cerberus 1, DAN family BMP antagonist)
